Set: A549 ENTACAPONE 100NM 24H
Species: Homo sapiens
Database: Enrichr library Sciplex Drug Perturbation Signatures 2025
Set type: genes differentially expressed after treatment with a drug or compound
Resource: https://jaspar.elixir.no/

Up-regulated or higher (500):
ABCC1, ABHD2, ACBD6, ACTG1, ACTN1, ACTN4, ADAM10, ADGRG6, AFAP1, AGAP1, AGR2, AHCYL2, AK1, AKR1B10, AKR1C1, ALDH1A1, ALDH3A1, ALDH3A2, ANAPC5, ANKRD28, ANKS6, ANLN, ANP32A, ANTXR1, ANXA2,
ARHGAP35, ARHGAP42, ARMC1, ARPC2, ARPC3, ASAP1, ASPH, ASRGL1, ATAD2, ATP2B4, ATP5MJ, ATP6AP1, ATPAF1, ATRAID, B4GALT4, BCAP29, BCAR3, BCLAF1, BLM, BLTP1, BLVRB, BMP1, BRCA1, BRI3BP, BRIP1,
BRIX1, BRMS1L, BSG, BTG1, CALR, CALU, CAND1, CAPN2, CASC3, CASK, CAVIN1, CCDC25, CCDC57, CCDC88A, CCNT2, CD151, CD81, CDK12, CEACAM5, CEACAM6, CENPB, CENPK, CENPP, CENPU, CERS6,
CFAP44, CHCHD2, CHD3, CHD6, CLASP1, CLTC, CNNM1, CNOT1, COA1, COL5A2, COMMD1, COPB1, COPS3, COX6C, COX8A, CPEB4, CRIM1, CUEDC2, CYB5B, CYBA, CYP24A1, DAGLB, DCBLD1, DCLK2, DCTN1,
DDX56, DDX6, DEK, DGKG, DHRS3, DHX33, DIPK1A, DOCK1, DOCK7, DPP8, DPY19L1, DRAP1, DSPP, DST, E2F2, ECE1, EFL1, EIF2A, EIF3I, EIF4B, EIF4G1, EIF5AL1, EIPR1, ELMO1, ELMOD3,
ELP3, EMC10, ENO1, ENOX2, ENTPD5, EPB41L2, EPB41L5, EPRS1, ERC2, EREG, ETHE1, EXOC6B, FADS2, FAM169A, FAM193A, FANCA, FAR1, FAT1, FBXO36, FERMT2, FIG4, FKBP8, FKBP9, FLNA, FLVCR1,
FN1, FOXM1, FTL, GABRB3, GALNT10, GAPDH, GATAD2A, GCNT3, GFOD2, GGCX, GINM1, GNPDA1, GOLGB1, GPAT3, GPC1, GPR135, GPSM2, GPX2, GRAMD1A, GRAMD1B, GSTP1, H4C3, HABP4, HACD2, HACD3,
HEATR3, HECW1, HELLS, HERC2, HFE, HGSNAT, HIF1A, HNRNPF, HS2ST1, HSP90AA1, HSP90B1, HSPA5, HSPD1, HUWE1, ICE2, IER2, IGF2BP1, IGFBP3, IMMT, INO80, INPP5A, IPMK, IPO5, IQGAP2, ITFG1,
ITFG2, ITGA3, ITGB1, ITGB5, ITM2B, JPT1, KANSL1L, KATNIP, KDM4C, KIF18A, KIF24, KIFC1, KLF6, KLHDC4, KLHL5, KNOP1, KPNA1, KRT18, KRT7, KRT8, KRT81, LAMA4, LAMB1, LANCL1, LCLAT1,
LCMT1, LDHB, LDLRAD3, LGALS1, LGR4, LIMCH1, LITAF, LLGL2, LMAN2, LMBR1, LMF2, LNPEP, LPP, LRIF1, LRIG1, LRIG3, LRP11, MACROH2A1, MAP7, MAPK1, MAPKAP1, MBNL1, MBOAT7, MCM10, MED13L,
MEGF9, MGRN1, MGST1, MIB1, MKNK2, MLEC, MMP7, MORC4, MPDU1, MPHOSPH8, MRPL41, MRPS18B, MRPS34, MTDH, MTLN, MTMR12, MTPN, MUSK, MYL12B, MYL6, MYO10, MYO19, NAMPT, NAP1L4, NASP,
NCOA3, NDRG3, NDUFB11, NDUFB9, NEDD8, NF1, NFATC3, NFE2L2, NFX1, NOL8, NQO1, NR2C2, NRCAM, NSD3, NTRK3, NUBPL, NUCKS1, NUMB, OS9, PARD3, PCGF6, PCM1, PCMTD1, PCYOX1, PDE4B,
PDHX, PDIA6, PFN1, PHRF1, PKM, PLEKHA6, PLEKHA7, PLEKHM3, PLOD2, PLP2, PNPLA8, POFUT3, POLA1, POLK, POLR1B, POLR2A, PPIB, PPIG, PPP1R10, PPP1R7, PPP2R5A, PPP4R3A, PRIM2, PRKAG1, PRKAR2A,
PRKCI, PRPF8, PRRC2B, PRRC2C, PRXL2A, PSME3, PTPRS, PUM1, RAB10, RABGAP1L, RABL6, RACK1, RAD51B, RANBP2, RANBP9, RAPGEFL1, RBFOX2, RBL1, RBM15, RCAN2, RDH11, RDX, REL, RELL1, RNF103-CHMP3,
RNF213, RNGTT, RPL18, RPL19, RPL23, RPL23A, RPL27A, RPL3, RPL30, RPL37, RPL38, RPL39, RPL7, RPL9, RPLP1, RPLP2, RPS11, RPS16, RPS2, RPS23, RPS24, RPS26, RPS6, RPS7, RPSA,
RRBP1, RRP7A, RSPO3, RTF2, RUFY2, S100A10, S100A4, S100A6, SANBR, SAR1A, SART1, SCAMP4, SCGB1D1, SCN8A, SDC1, SDHA, SEC61A1, SEL1L3, SELENOI, SEMA3C, SEPTIN11, SEPTIN9, SERP1, SET, SFT2D2,
SHLD2, SIMC1, SLBP, SLC12A2, SLC30A5, SLC31A1, SLC38A6, SLC41A2, SLC7A7, SLIT3, SLMAP, SLX4IP, SMC6, SMG6, SMG7, SNF8, SNRPA, SNX1, SNX9, SOCS5, SOS1, SPATS2, SPATS2L, SPTBN1, ST3GAL1,
STAT5B, STAU2, STEAP2, STOM, STRBP, STRN3, SYAP1, SYNE2, SYNGR2, SYTL2, TACC3, TAGLN2, TANK, TAOK1, TAPBP, TBC1D8, TBL1XR1, TEAD1, TFAP2A, TFRC, THADA, TIMP1, TKT, TLN1, TM4SF1,
TMBIM6, TMEM120B, TMEM245, TMPO, TMSB10, TMSB4X, TNIK, TNKS, TOM1L2, TPI1, TPT1, TRAK1, TRAP1, TRIM16, TRIM28, TRIO, TRRAP, TSPAN15, TTC28, TTLL10, TUBA1B, TUBB, TUFM, TUT7, TXN2,
U2SURP, UBAC2, UBB, UBE2D2, UBE2I, UBE4B, UBL3, UBTD2, UGDH, UQCRH, USP9X, VDAC1, VDAC2, WDR37, WDR45, WWTR1, XPO4, XRCC6, YIF1B, YWHAE, ZBTB38, ZFR, ZNF280D, ZNF496, ZNF609

Down-regulated or lower (500):
MYH10, MSI2, ZSWIM6, TM9SF3, COL4A5, USP42, ESYT2, RORA, GCLC, MPHOSPH10, DNAH14, RNF13, PHF20, ZC3HC1, FNDC3B, ARMC9, CHD4, JARID2, CDC42SE2, RPL13A, XPO5, PKN1, EPN2, RAP1GAP2, GALNT11,
MYO1D, CPLANE1, PTPRM, CD2AP, ALCAM, VTI1A, NPC1, EIF3M, FCHSD2, TTC33, RB1CC1, ANKRD44, ARL15, MUC5B, PDS5A, MCU, NEDD4L, PHACTR4, SEC11A, SMOC1, EPS8, SUPT5H, ANKRD11, LMTK2, CACNA1D,
PATJ, DAPK1, TRAF3, LAMC1, MELTF, CDK5RAP1, ECPAS, ACSL3, TNPO1, BAIAP2L1, DHX30, PRTG, STRN, ABCC4, DNAAF9, SLC35F3, YEATS2, SH2D4A, RBM20, SLTM, ENDOV, LMAN1, EIF5, POGZ, PRDX1,
DCAF6, ANKIB1, KIF11, MALT1, AKAP10, ZCCHC7, GNL2, BOD1L1, PTGR1, MECP2, PPP1R9A, POU2F1, ABTB2, DHTKD1, ASTN2, PKP4, SEPTIN6, LARS1, PTPN12, FMNL2, TCERG1, IGF2BP3, PTPN4, EGLN1, PDE8A,
PSMC3, VPS53, SMAD3, ANKRD16, AKT3, MAML3, ANXA4, LMNA, NR3C1, MKI67, SENP6, TNFRSF10B, LRP5, NLK, HKDC1, UBE2E2, GRB14, TBC1D5, RAP1B, GGNBP2, GTPBP4, RNF145, SF3B1, ERBIN, TBX18,
KIDINS220, CCDC186, SEMA3A, MYO6, IER5L, ELP4, GRIN2D, RPL34, CKAP4, DAZAP2, CDKAL1, SLC4A7, CDK13, CALD1, GNAQ, AOPEP, AUTS2, PTK2, COL18A1, SLC39A11, ATOSA, ARIH1, FAF2, AFF1, CSGALNACT1,
TATDN1, SNRNP70, TNRC6A, RBFOX3, IRS2, CACNA2D1, MON2, CNTN1, ARHGAP12, CDKL5, CDYL, RASAL2, SMAD2, PIP4K2A, NPEPPS, SHTN1, APP, ERN1, KIAA1958, APTX, KCMF1, ZNF638, SUCO, COQ10B, RBM41,
PIK3C2A, SINHCAF, PIGN, IGF2R, KCNT2, SPG7, STAT3, TFPI, SLC25A2, SETX, KDM2A, CD164, ASCC3, PCNX1, RGS12, CREBBP, PRC1, FBXO34, SLC45A4, TRAPPC9, VPS54, CNKSR3, MARK2, OPHN1, MKLN1,
MTCL1, SCMH1, NIPSNAP1, NIPBL, MEGF8, TFG, TBC1D22A, ROCK2, PHF21A, TM9SF4, ABCA3, CCDC142, PSME3IP1, ITPA, IGSF11, RICTOR, PTMS, ITPR2, SON, RPLP0, RABGAP1, MYADM, SGO2, NR6A1, COBL,
PRG2, SHANK2, ANK3, CCDC91, TRA2A, ANXA8L1, BAZ1B, PIKFYVE, SND1, NTN4, PAWR, EFNA5, NBEA, EP300, PRPF3, RAPH1, VPS13C, FGFR1, GFPT1, UBAP2, MORF4L2, LRBA, CUEDC1, RAB5A, N4BP2L2,
CSPP1, FHIT, RHPN2, TXNRD1, PDK4, DNMT3A, USP32, FAM168A, CLDN1, ELL2, ATP1B1, PUM2, PLD3, PDLIM5, TPM4, GPC6, CUX1, UBE2G1, DGKH, DCTN4, MAVS, RPRD2, DMXL2, SLC25A21, GOLGA3,
PSEN1, AMFR, UBE2K, SLC71A2, RAB1A, BIRC6, RALGAPB, ATXN10, MYO15B, SLC22A3, RASA2, CNTNAP3, NFIA, ABCC2, SYT1, CEP170, HNRNPC, USP53, WWP1, STK39, TTBK2, SMARCA1, UNC13B, CENPF, SERINC5,
BMPR1B, THSD7A, SERPINE1, ROBO1, SMIM14, AFTPH, MACF1, COMMD10, SPAG9, MTCL2, EHMT1, ARHGAP26, KCTD1, UNK, ZNF652, CAMK1D, REPS1, CATSPERB, ARSD, CAPNS1, TPST1, TMTC2, INPP4B, NRG1, ARHGEF28,
BICD1, BICDL1, CST1, TNFSF15, TNRC18, TBL1X, SPECC1, CNTNAP3B, TSPAN3, BPTF, PSD3, BICC1, GCNT2, SIL1, MAP3K20, PRKDC, BCL2L1, FYCO1, STAU1, RPL29, ATP2A2, USP36, TOP1, LARP4B, ZC3H7A,
SBF2, XPO1, SEZ6L2, MBTPS2, AP2B1, CTTNBP2NL, CLMN, P4HB, SETD5, MGLL, KIF3B, HDAC7, KLHDC2, GLIS3, ATXN2, EML2, EXT1, SMC4, XIAP, CDC42BPA, PDE4D, RILPL1, MLXIP, FAM222B, DROSHA,
VCAN, PLEKHH2, MDM2, ARHGAP5, ALDH7A1, JMJD1C, IWS1, SIK3, HGD, ARID1B, KMT5B, SLC35B4, CELF1, SGCD, NCOR1, CSTPP1, USP25, SLC23A1, GOLGA4, DIP2C, ARFGEF3, TCF12, ATP9A, CP, GALK2,
GCN1, ZNF654, PTPRJ, HP1BP3, NFAT5, KIF13B, ASH1L, DUSP16, GLG1, PM20D1, UGGT1, PDE6D, TRPM7, IGF2BP2, LPGAT1, NDEL1, EHBP1, RNF19A, FASTKD2, EPHX1, CKAP5, SPPL3, WDR59, AKR1B1, WASHC5,
RPS6KA3, TACC2, SQSTM1, RPS27A, PCNX4, AKR1C3, SLC38A1, CMIP, SLC2A13, TCF7L2, NUFIP2, ANKRD27, PIK3C2B, ZKSCAN1, SUMF2, VKORC1L1, ST8SIA4, PICALM, BCAS3, CDK19, ENOSF1, ERC1, SH3PXD2B, LIMD1, FBXL20,
FARP1, ACBD3, LRRFIP2, ZMYM2, FRY, STARD3, ATRX, RPL27, ABCC3, ANAPC11, TACC1, SRRM1, CPEB2, AKAP12, PER2, NT5C2, GPCPD1, CTBP2, EIF4G2, USP40, CLIP1, NEO1, FOXK2, MLPH, GPATCH1,
TGFBR2, OLA1, RRP12, TUBD1, HMGCS1, SESTD1, MACROD2, CDC16, SUCLG2, PPARG, TNS3, BBX, MGST3, ETFA, MTUS1, GPATCH8, ZNF207, DLG1, PIR, NLN, RBMX, NCOA7, BABAM2, CPT1A, RHBDD1
